ARID1A (DataSet_03_458)
Homo sapiens, KnockTF

Method: differential expression after knockdown or knockout of a transcription factor or cofactor; direction is not given

Most changed genes, in the source's order (500):
KRT14 CRB2 ANXA8L1 SYNPO2L ANXA8 NPPB CSF2RB KRT23 UPK3B PTPRN ALPP HLA-DRB1 GNGT2 AMZ1 CECR2 LRRC32 GIMAP2 BGN RHOD RBP4 LUM MAGEA12 MFAP5 COL4A4 PTH1R
FGF9 OLR1 WNT2 COL6A6 CADM3 LPAR5 CD6 SUSD3 OAS2 IFITM1 HLA-DRA TNNC1 LBH NTF3 MX1 COL11A1 SYT13 IGF2 EDIL3 ZFPM2 CA9 RAB39B RGPD1 SOAT2 CSGALNACT1
CDH11 ITIH3 RSAD2 EPPK1 KCTD16 ITK TRIM17 CXCL12 TNNT2 MAT1A FGFR2 B3GALT1 TSPAN7 CLIC3 PDZK1 NEURL3 CRYAB HLA-DRB5 SERPINA9 KRT9 SH2D3C LMO2 IGFBP7 CARNS1 LGR5
GPR37 CXCR4 MASP1 CCL26 XAGE2 SOD3 ZP1 IGDCC4 GABRQ ABI3 RLN2 CYRIA PALM CTAGE4 NOTCH3 LRRC15 C7 MAGEA2B LDB2 VCAN NPAS3 RARRES2 SYTL5 MGAT3 MYO15B
CACNA2D3 GBP5 PHOX2A OVCH2 RNF150 FAM131B GBP4 AVPR2 MFAP4 CGB2 HR RGS7BP FOLR1 PDE3A GPR68 CDHR4 TP53I11 COL8A2 FAM167B KRT81 FBN2 AQP1 LRRC8B NKX2-1 MARCO
RCAN2 OASL TRPM2 HES2 CEBPE PKD1L1-AS1 NTNG1 GRIA3 POSTN GAS1 PGC PPP1R1C SPOCK3 USP18 MAGEA3 IFIT1 UPP2 SLC44A4 UPK1B PPFIA4 IFIT2 COL7A1 MYOZ1 LUZP2 ADAMTS10
TEX56P LRRTM3 ARHGAP20 HLA-DRB6 SLC22A15 CCL5 NAP1L3 AMPH TNFSF15 NCCRP1 ENDOU CTLA4 AIF1L SERPINF1 VIT NINJ2 MMP2 LCT PSD2 GCKR EDN1 TNFSF14 C2orf72 KIF25 ARHGDIG
NYNRIN CNTFR CES1 SNORA15 LGI2 POU2F2 PRRX2 VWF BDKRB1 ICOSLG PITPNM3 ZNF890P KCNJ8 SNORD38A ITGA11 DYNLRB2 IFI44L PCDHAC2 RSPH10B2 EPDR1 PRSS3 LIPH SCN9A CCNB3 CYP3A7
HCN4 ESPNP IL33R GPR78 SULF1 DSP PLXDC2 KLHDC8A KCNMB4 CCIN FOXD4 TMEM47 DNALI1 AFAP1L2 H19 COL4A3 PCDHB12 SH3PXD2A IRF4 CDC42EP5 IGFBPL1 DOK7 HSD17B2 IFI44 CNGA3
SERINC2 SLC47A2 IGSF3 WT1 THEMIS OLIG2 KRT3 TGM2 TRAM1L1 CMKLR2 DGCR5 ALOX15 FIGNL2 ADCYAP1R1 ECEL1P2 LSAMP GNAL OTOF MX2 MIR941-1 SHROOM2 COL2A1 ANGPTL4 KRT79 TMOD2
MAL2 ADRA2B ACOX2 C4BPB KLRC2 CTNNA3 CHRM2 CDH6 C1QTNF5 PRKCB PID1 IL2RB FGD4 IL1A CYP11A1 TNFSF12 CES4A HSD3B1 AQP6 PLCH2 CABP4 PLEKHA6 THSD7A PRSS12 EPHA6
UCN2 DES KLHL30 SRPK3 ANGPTL6 FN1 EDARADD DOCK8 COL5A3 CALHM2 GPAT2 ATF7IP2 SNORA26 CATSPER3 PRRX1 CCDC144A HYMAI SYNC CPT1A KLRG1 TNXA CHRM3 EVI2A KRT78 AANAT
SLC26A9 RAMP1 IP6K3 REEP1 APOA1 GGT6 UBE2NL DNM3 SLC6A15 IFNE CSF1R PLA2G4D PAK6-AS1 EYA1 TM4SF4 CAPNS2 ITGA10 SUMO4 SLC5A11 GPR65 IL24 AKNAD1 MAFB GUSBP4 SH2D7
EFCAB3 CPE LIPJ SNORD1B MEFV SRSF12 RFX8 RXRG PIR ADCY8 SLC25A27 CSNK1A1P1 POU4F1 DHH PCDHB10 ROS1 COL5A1 FREM2 PTGS1 ANGPT2 SHE ZMYND10 TNFRSF19 RARB OR6B1
MAGEA6 GJA5 VTN ABCA4 DOK2 CYP24A1 F5 CRABP1 LCTL MYEOV COL9A2 FAM106A F2RL3 CCND2 MMP15 MMP24 EEF1A2 ADRA2A BDKRB2 RASD2 AK4 DDX11L2 OLFML3 LRRN3 SNX20
LTA IL1RN ANKRD24 WASF3 GFPT2 SYT17 RGSL1 ADAM33 ADAM21 GRB14 KCNE1 HHLA1 CHN2 STAC2 STK31 OLFM1 SERPING1 OLAH SPINK2 CACNA1C UOX NXF3 CD180 OR2A4 CYP39A1
MMP3 PROC GABRB3 CD22 LMX1B EPHB3 PKP1 SEMA4A CEACAM1 PTGES PAPPA2 FER1L4 RASGRP1 KLF15 ELOVL3 CLCA3P IL11 ENTPD3 MAL RAMP2 NAP1L2 UGT1A1 COXFA4L3 WNT5A TAF7L
AGBL1 ZMYND12 IGFBP5 DDX60 TRIM29 ZNF516 PITX2 KRT17 CAPN11 RTP4 RLN1 CEND1 MN1 HOXA11 GOLGA8A PATL2 TG EBF1 MIR647 EPHB6 RUFY4 CREB3L3 IGFBP2 PMFBP1 EPHA8
KLHL6 PCDHB16 PSD GALR1 NBPF7P BOC ZDHHC15 RSPH10B PRSS16 BMP2 RASSF2 CP ITGAX COL22A1 KCNK15 PCDH10 SLC38A3 PMP2 HOXC8 KIF21B APCDD1L TGM1 EPHA1 NFASC PCDHA12
PIK3IP1 OPRD1 PTGS2 KBTBD11 FHIT EGF C11orf87 EVI2B KCND1 APOE CYGB RPH3A ACVRL1 SLCO2A1 EMID1 LRRC2 TSPAN13 HERC2P4 ZNF804A DENND2A NCF2 BAIAP2L2 PAGE1 GUCY2C PPP1R9A
